# BRD-K66807670

Organism: Homo sapiens
Source: Harmonizome dataset LINCS L1000 CMAP Chemical Perturbation Consensus Signatures
Set type: small molecule perturbation
Association: gene-small molecule associations by differential expression of gene following small molecule perturbation
Measurement: gene expression by L1000 assay

Increased expression (196):
P2RX2, CGGBP1, AGR2, LTF, STAG3, SETMAR, AGPAT3, ABCB7, C1orf159, TCEAL9, PYCR1, ZNF37BP, TMEM45A, CEP290, DEF8, PDE8B, ASMT, CYBRD1, CD83, SLC26A10P, RGS2, MNX1, ALKBH1, SS18L2, GABPA,
PRPF39, SIDT1, GGA2, CEBPD, CAMP, HMGN1, RPL34, MST1R, DGKD, GABRB1, BMP8A, CSGALNACT1, S100P, TXN2, GPR85, CRCP, ETNK1, DBF4, MRPL49, ZFX, TMED3, ALDH2, SOD1, RPL17, MGAT4A,
MLLT3, RNASEL, USP16, CCNB1IP1, YME1L1, MTMR12, CENPM, VPS26C, POLR2F, USPL1, OAT, ACP6, PGC, POLR2L, PPP1R3C, GCHFR, LINC00339, SACK1E, MXRA8, SEC13, CCL14, ARMCX1, NAXD, TGDS, ACTR3B,
NINL, DSCR4, TTLL3, EEF1AKMT3, ITPR1, GNE, SLC25A6, TXLNG, BNIP1, S100A14, RAB23, PGD, CCPG1, WDR25, IBSP, IGBP1, TENT5A, MTARC1, SRRD, TMEM135, GCNT2, DRG1, CASP9, LSS, STK24,
ADPRM, NPL, DZANK1, MARS1, CPD, MREG, NECAB2, SLC4A4, ZNF202, CYP20A1, ATG12, ASB7, PLA2G10, ZNF117, SH2D1A, BAIAP3, SLC37A1, CATSPERB, APOC1, MTHFS, SERPINE2, TLE3, LRIF1, PDK4, RIBC2,
KLF9, KCNMB1, NME4, HDAC2, NMB, KDELR2, SLC16A10, FBXL2, CAPG, PLOD2, NFE2L2, IRS2, INPP5J, ANKRD28, RPS4X, FAM117A, DLEU1, VILL, POLR2J, SCN3A, PAPPA2, DGUOK, GFAP, ATP6V1F, TRIP11,
ARL8B, MUC5AC, CD59, ISG20, SLC7A9, MYL1, CWH43, TADA3, CAPN9, ENSA, ZNF197, KREMEN2, CRYGA, NHLH1, EIF3K, HEXA, NUDT11, DOLPP1, MAPK10, CARS1, H1-0, SLC12A3, TESC, TARBP2, CASD1,
PLA2G5, ATF7IP, HDDC2, FBRS, DPY19L2P2, IGHMBP2, ZNF335, MAGEB2, COPE, FOXG1, FOXC1, PPP4R3A, TMEM242, OSER1, PEX11A, NOP10, IKZF5, ATP5MF, MTMR11, PHEX, DGKI

Decreased expression (260):
SOX17, LIMS3, SCNN1A, ZNF217, ASCC3, HOXD1, NUP93, HNRNPA3, CCNA1, F2RL3, PTH2R, ATG3, KCNK15, SLC34A2, HTATSF1, KCNH6, KLK8, KLK6, RBM8A, MAPK9, KLK7, AVL9, PHF24, PSG1, CD226,
ATR, PGS1, WWC3, SCGB2A1, CLIC5, WNT11, ELAC2, CFAP46, OR2H1, WDR77, ARFGEF1, SPON1, IMPG1, HSD17B8, ANGPTL8, CYP2U1, WT1-AS, GFM1, CACNG5, BRD7, SYT13, BICD2, HOOK1, BMS1, EFCAB14,
KIAA0040, CDH8, KCNB2, APPBP2, ATP6V1B1, MMP26, MUC16, OBP2A, FBXW2, GDF10, MEIS1, RARRES2, PRKCI, PIK3R4, SSTR3, PRKACA, SLC16A5, CD19, SLC20A1, SERPINA5, SEC14L1, SCN10A, LGALS3BP, FAM107A, OR7A10,
ARL4D, SCN11A, ITIH1, ACSL5, GMEB2, TASL, SLCO1A2, PRKAR1A, GAB2, TNFRSF8, OR1E1, F10, FUT1, ATXN3L, FGF18, WT1, CHODL, GCNT4, APOA1, ZNF695, NISCH, RNF4, PSMD5, SLC24A2, SP140,
HOXB6, ADAM19, STAMBPL1, PRAMEF12, LARP4B, TMUB2, ELF4, HUNK, IQSEC3, OR2C1, ATP1B4, TEC, OLFML1, SEH1L, SERPINA6, CSF3, RNF32, THSD4, GPR107, CDC42BPA, PARP1, FBXW10B, KCNA1, LSM5, DNAJC13,
RUNX1T1, KCNJ9, TGOLN2, TNFSF4, CYSLTR1, PSG9, PKLR, ACTL7A, PEX5L, TRPC5, CSNK1G1, CRP, APOH, C8G, C9orf78, MYL2, DEFB4A, DSC2, FRAT1, TTLL5, C6orf47, AFG3L2, KLK10, PNPO, PDS5A,
CYP26B1, KLKB1, MRAP, WNT7A, TCP11, OGDHL, SLC19A4P, MEST, PDHA2, TMC7, BAAT, TAF2, ADGRA2, PTGER2, HCG9, CASS4, SV2C, SCGB1D2, CH25H, HTR3A, P2RX3, SPINT1, TBX6, CSN2, FTO,
TNNC1, TAS2R4, DEFB1, GPR171, SOCS3, OPA1, ALPP, PIGZ, IFNA6, TNNT1, SOX12, RASSF2, SERPING1, MARCHF1, NUCKS1, TERF1, ANKRD53, GABRA3, RGL1, NCALD, CD248, PPP1CB, NPPC, ANKS1A, YTHDC2,
PTHLH, ZMAT3, DSTYK, HEY2, MAPK8IP1, DAPP1, IGF1, CR1, IL20RA, GCKR, EMC2, TMEM176B, LIMS1, LDB2, ADRA2C, GALR2, VPS13C, TMEM212, CUL9, AMOTL2, ADARB2, HNRNPH3, SP2, GFOD1, PKD1L1-AS1,
STK17A, GBF1, LGALS14, DUSP6, PLLP, MFAP4, SF3A3, ACVRL1, IFT54, PTGER4, CALCA, SNCG, ARTN, C8B, EXOSC7, CBX1, INHBB, GS1-600G8.3, NBR2, TMPRSS4, HAPLN2, RASIP1, PAK2, MPPED1, GNAT2,
GTF3C5, MYDGF, WDR82, CTSF, LIPC, ADAM3A, OXT, ZNF611, EXOSC1, AMIGO2
